Perturbed factor: FOXO3 (DataSet_01_267)
Species: Homo sapiens
Database: KnockTF
Method: differential expression after knockdown or knockout of a transcription factor or cofactor; direction is not given

Most changed genes, in the source's order (500):
BCKDHB OR2T2 TNFAIP6 KCNMB2 KCNE1 CES4A GJB1 FAM184B ATCAY SEMA5B ZEB2 RETREG1 CTSW POU1F1 LOC647012 GOT1L1 SMYD1 APOH TTC23L SLC25A47 LOC646268 STK32A FNDC5 LOC100131691 LINC00588
TENT5C LOC150197 LTB FGL1 PDE6B MATN4 CIMIP2C ITIH5 MPO MYADML LOC285740 SUN3 C1QA P2RX1 KCNC1 GLRA4 CR1 NR1I3 PNMA8A PWP1 TMEFF2 ZBBX SNAI3 KLK7 PPP1R2B
IZUMO1R PPBPP2 PRKCG H4C7 PPP1R2 NAF1 KRTAP5-6 KCNA2 FAM181B LOC390940 PSG11 CDK19 NEU1 TCHHL1 BZW1 TMEM244 MFSD2B PCNP SCN2B OR2A42 ATP8A1 SNORD121B GUCY2F MMP3 CRTAP
SFRP2 HS3ST4 SAMD15 MROH8 CLCNKA PSTPIP2 SCN4B RALBP1 PRNP SALL2 S100A14 STK39 C5AR1 CIROZ SHISA2 NDUFA8 DIP2C-AS1 SPMAP2 ZMYND10 SNORD127 MPIG6B SHH TG SYT11 HOXA7
KIF13B SPEF1 HORMAD1 LOC440970 TOMM34 CFAP46 RAB31 CHRND SLC47A2 HSD3B2 GPR52 TCTN2 MT1M GNRHR FAM106A KCNMB4 GSDME LILRA4 FHIP1A NIPA1 FAM78A FOXO3 CES3 MREG FXYD2
TAL2 CEACAM16 LOC220906 KRTAP5-7 UBE2V2 EIF4EBP2 EFHD2 HSD17B3 NPPB CSF2 CALM3 MIGA1 IL17RD TSPAN9 LIPM TUB ALPI NBN DAW1 ZNF487 KBTBD8 BTNL8 GIMAP7 LOC100134229 GUCY1B2
KLHL41 OSCP1 PRLH GRAMD2B XKR4 DUSP2 LDB2 GPNMB RAB3A CRTAM ARL6IP1 GPR32 LOC646999 TAFA3 AKR1D1 TMEM245 MEI1 SCN1B DEFB132 ADGRD1 AGAP2 MMP8 SEPTIN12 DPPA3 POU5F2
SLC31A2 ST6GALNAC3 UQCC6 HSD11B1 LMLN DLX6-AS1 GSX2 ATG4A CPOX APLF LCLAT1 TRIT1 ANKRD40 LRRC73 LIN7A SLC19A4P DIPK1A MAP1A TENT5A ANKS1A SH3D19 FXYD7 KCNB1 SLITRK1 LOC646498
METTL4 CCL17 NFAM1 AOC3 ACP4 CPA5 LIAT1 GAPT FOLR2 ASIC3 VESTAR TTLL11 ZCCHC24 ITGB8 PRR11 ROCK2 RSPH10B SLFNL1 CALML3 TMPRSS4 SNORD111 B3GNT5 UPK1A GPX2 OR4E2
C1D CD1B SLC12A8 PDE4D UGT1A8 IRGC NPHP1 TSPAN16 SALL1 ATP6V1E2 EPN3 MPZL3 ARSJ ATXN1L SLC35F3 GKN2 SLC22A13 OBP2B SPATA4 KCTD10 LOC100128977 IL38 RAX MT1IP P2RY13
MSLN PRSS50 RNGTT MLEC TM4SF5 MMP1 EIF5A2 INA TRIM2 PSKH2 COL1A1 LOC100128164 ANKK1 ARHGAP44 IKBKE GRIN1 LOC100130950 CABLES1 MAB21L2 TNNT2 P4HA2 PLPPR4 HOXB8 RDH10 WWC3
FES TRPV5 IL21R GDPD3 VSIG8 GRB2 TMEM132E-DT PSTPIP1 PLAC4 PLCL1 OR5E1P C22orf23 PCDH20 MAK16 GPAT3 NUDT3 BYSL LUZP6 ITGB1 LMOD2 COXFA4L2 OLFML1 LOC678655 SHC4 OR10J5
TP53INP1 LCN2 RACGAP1 KRT26 OR2AG2 TLR2 MTPN USH1G CEMP1 COX18 GABRA3 RANBP6 NKX2-2 RTN4 ZHX1 GPR18 GK3 KLF15 CALHM6 HCN4 EFNA3 GSC2 SPATA31C2 TRIM42 ZNF41
SNORD114-19 CKM CNNM4 LOC200261 NHSL2 RAB8B HHLA2 ADA2 CFAP299 SLC9A6 HRCT1 PIGS LOC643650 COL14A1 CDK6 AIFM3 HGC6.3 AKIRIN1 VCAN TPSAB1 UCA1 SLC7A4 SMURF2 YIPF2 RLN3
CYP7B1 CDH16 PRTG CALML6 HHAT DMXL2 RASA2 SPATA31J1 NATD1 TEX28 SYT1 LOC285205 CA5A MAB21L4 CNGA4 TFCP2L1 SLC14A1 SPACA5 MAK C3orf62 MRAP2 KCNJ2 GPD1 CELA2B FUBP3
PTN KRT74 MAP3K13 PDE3B SNORA47 PRSS38 DIPK2A FOXO4 TYW3 UHMK1 ESX1 GRM4 HPCAL4 GLYCAM1 C7orf57 PDIA4 TGM3 CDH1 NUFIP1 LCA5 UAP1 DGCR5 DHX40 PPIL6 C2CD4B
CA7 SNAR-I TBC1D26 TEX101 SSMEM1 CTAGE1 LOC731789 ERAS RNASE7 TNFAIP1 PFKFB2 WDR31 GSTT4 VN1R1 TMC3 LINC01530 EGR2 NCKIPSD PIH1D2 NALF1 LOC723809 CCDC87 ZNF506 PEX5 ARL10
RCSD1 NCAPG NECAB1 SGK2 RAET1E PLIN1 ZNF853 RBMS1 PTH2R PVALB FGF11 GDF2 SGK1 FAM241A FKTN ANKRD34A GRIN3A SLC23A2 TAF12 ARHGAP6 LMO4 CHRNA5 ANKRD46 LRRTM1 CCT5
MFAP4 CYRIA EPO HCRT ATP2A3 NUDCD1 SLC60A1 UBN1 LOC100129620 P4HA3 CYP11A1 LCOR SOWAHD RBFOX1 POTEA DUSP26 MRPS10 PRM2 ZIM2 SMARCD1 ACRBP AOC2 RERG TTC9 MGAT5
SNORD119 PAEP SLC25A44 CCDC62 TMUB2 ODAPH PPP1R1B UBE2B ISOC1 EN1 TULP2 RNF175 GSPT1 C11orf91 PPP1R1C NEK2 SNIP1 LOC100131366 PCDHAC2 MPP2 TEKTIP1 GALNT12 MIP CXCL3 GALR2
